Tbx1-Nmf219 Nmf219 Inner Ear GSE134756 1
Mus musculus, Enrichr library RNAseq Automatic GEO Signatures Mouse

Study: GSE134756
Set type: genes differentially expressed between conditions of a GEO RNA-seq study

Up-regulated or higher (250):
Dlgap3, Myot, Fgd5, Habp4, Glis3, C1ql3, Arap3, Thbs4, C130074G19Rik, Xirp2, Meox1, Pappa2, Cebpa, Ckm, Casq2, Lgi1, Fbp2, Zfp345, GM10800, Ddc, Tnni2, Hrc, Chodl, Slitrk2, Heg1,
Sypl2, C1qb, Sema3c, Tg, Grb14, Emp2, Plekhg6, Dmpk, Prob1, Klhl30, Sh3pxd2a, Timm23, Dhrs7c, Slc9a4, Ifi27l2a, Smoc2, Lrrtm1, Pde5a, Tagln, St8sia6, Hspb1, Tnnt3, Lrp2bp, Myom3, Brinp3,
Trim54, Pcdh19, Neurl1b, Cnot12, Nox3, Myct1, Pcdh1, Gm8355, Apoc1, S100a16, Ablim2, Ankrd6, Mtus1, Gm10297, Kera, Mylk2, Exph5, Sp110, Myh2, Tigd4, Serpine1, Cbln1, Myo18b, Wnt2, Art1,
Meox2, Nkpd1, Septin4, Ripply1, Atp1b4, Irgm2, Lefty2, Klhl31, Cd300lg, Sema6c, Pde4d, Crip2, Pdlim3, Klf5, Card10, Shb, Htr7, Csdc2, GM10718, Jam2, Itgb1bp2, Myom1, Nkain2, Lmod3, Rspo2,
Mfap4, Heyl, Ttn, Fkbp7, Stox1, Rai2, Kcnk13, Inhba, Hs3st5, Ankrd33b, Nos2, Stc1, Inf2, Nkx6-1, Sertm1, Tceal7, Pacsin3, Lmod2, Pea15a, Myl1, Gfra1, Lgals1, Vwa1, Ube3d, Tnfrsf12a,
Parm1, Amhr2, Tnc, Krt19, Daam1, Myh8, Mylpf, Rnf125, Neb, Cybb, Sptb, Des, Cyp4v3, Cav3, Cspg5, Efhd1, Sod3, Myzap, Lamb3, Actn3, Gas1, Rnf17, Mcam, Myoz1, Gm17771,
Pbdc1, Srgn, Kdr, Col5a1, Tbxas1, Atp2a1, Tcap, Obscn, Gsto2, Cavin4, Hspb3, Ctxn3, Slco2a1, Xirp1, Gm16166, Gm9821, Emilin2, Cilp, Tnmd, Gsn, Gm21451, Rnf212, Cdh9, Clec4n, Stac3,
Ksr1, Acta1, Dapp1, Col8a1, I830077J02Rik, Galnt16, Trdn, Slitrk4, Tek, Bcam, Chst7, C1qtnf9, Hspb7, Lhfpl2, Cdh7, Myl2, Ripor3, Cacng1, Myoz2, Ldb3, Spp1, Pakap, Nrap, Cryab, Plpp7,
Tspear, Bbox1, Hmgcs2, Pth2r, Casp4, Trex1, Snx7, Col6a4, Gm19065, Cdh20, Actn2, Gm8719, Dagla, Myl4, Atp10b, Cox8b, Mustn1, C2cd4b, Capn1, Atp8b1, Gdf6, Gm26992, Pamr1, Ptchd4, Map1lc3a,
Adam15, Fstl3, Gria4, Myom2, Aldh1b1, Adgre5, Ptprb, Padi2, Htr1b, 2310002L09Rik, Ppp1r3a, Trp63, Irf6, Asb5, Dkk2, Tnnc2, Casq1, Loxl2, Ctnna3, Vsir, Irag1, Avpr2, Pdzrn4, Mfap2, Mdga1

Down-regulated or lower (250):
Gm45234 Hgf Trmt10a Dhcr7 Gna14 Fam20a Tmem41b Adamts3 Wdr77 Syt4 Flvcr1 Gsc Oprd1 Ttll9 Nsdhl Bmp3 Slc32a1 Atp13a4 Clip2 Crtac1 Dlx2 Gemin2 Dnaaf10 Tox2 Cd19
Cnot7 Rnf222 Sirt1 Kcne1 Gm21742 Chrna4 Sptssa Rasl10a Gm28693 Nnat Fgf9 Cutal Aass Dusp6 G2e3 Aldh1a2 Arpp19 Msi2 Mrip-ps Eid2 Glt1d1 Otx2 Gpatch2 Dipk2a Slco1a5
Zic1 Odad3 Mettl14 Ascl1 Nup58 Pax3 Bmp2 Fubp3 Abcg1 St8sia3 Srsf10 Pcdh20 Dab2 Bcl11b Tbx3 2700049A03Rik Pigm Ror1 Pax2 Ecel1 Ephb1 Cyp2s1 Unc5c Greb1l Nr4a3
Atp2c2 Hmgxb4 Trpm1 Snrnp200 Zfand6 Mbd4 Seh1l Stra6 Ubb-ps Nipal1 Hs3st6 Sgk1 Tyr Kctd8 Rps6ka6 St3gal6 Glt28d2 Gm10273 Spred3 Gngt1 Spag6 Trpm6 Cfap298 Zfp385c Gpd2
Bcl2 Cxcr1 Slc24a5 Dlx3 Alcam Ttc39a Fam107b St8sia4 Sfrp5 Tle1 Rtkn2 Gucy2f Ntm Eif5a2 Arhgef26 Pex1 Aire Rad21 Dct Aqp5 Hapln1 Ube2d3 Mllt3 A2m Pde3b
Kirrel3 Frem1 Gm6483 Tox3 Dnajc22 Frem2 Bsnd Cep57 Slc6a15 Gm15379 Sorbs1 Robo2 Tyrp1 Zic3 Polr2b Zfp92 Drc5 Wnt7b Spata13 Tspan10 Entpd3 Rpsa-ps10 Wdr24 Fam43b Gm8741
Ldoc1 Gm10233 Ube2g1 St6gal2 Gm45062 Dapl1 Myo5c Eml2 Pdgfc Lhx4 Slc4a8 Btf3l4 Large2 Rbm7 H60b Edn2 Gm8425 Idh1 Vrk1 Grm6 Diras2 Add2 Nadk2 Ppp4r3b G6B
Robo1 Sptlc2 Tdg Rab11fip4 Dhx15 Pagr1b Trim33 Clcnka Cab39 Ggt1 Slc6a17 Slc25a13 Rprm Dera Ldlrad3 Fut9 Slc45a2 Mitf Nup62cl Zfp868 Stard4 Edn3 Zfp101 Smndc1 Abr
Pdcd2l Tcf7 Sema3a Stoml3 Fah Dnase1 Msx2 Elovl6 Pus10 Rasal1 Sox6 Gm4735 4930523C07Rik Dach1 Taar5 Cckbr Oas1c Tac1 Phlda1 Rap2c Ube2e3 Pou3f3 Gm14410 Pmel Mmp9
Creg2 Rngtt Tspan13 Ubqln2 Rnf149 Tcfl5 Shcbp1 Bpnt2 Hap1 Bmpr1b Esrrb Atg101 Rps6ka2 Rassf10 Sytl2 Sorbs2 Eva1c Gpnmb Sulf1 Dnali1 Vdr Mzt1 Gata2 Cacng8 Lrch4
